Organism: Homo sapiens
Source: Harmonizome dataset NIBR DRUG-seq U2OS MoA Box Gene Expression Profiles
Set type: drug perturbation
Association: gene-drug perturbation associations by differential expression of gene following drug perturbation
Measurement: gene expression by RNA-seq

Increased expression (10):
- C19orf33 (chromosome 19 open reading frame 33)
- LGALS1 (galectin 1)
- FAU (FAU ubiquitin like and ribosomal protein S30 fusion)
- RPS14 (ribosomal protein S14)
- RPS5 (ribosomal protein S5)
- COX8A (cytochrome c oxidase subunit 8A)
- EIF4EBP1 (eukaryotic translation initiation factor 4E binding protein 1)
- RPL18A (ribosomal protein L18a)
- RPL18 (ribosomal protein L18)
- RPL37A (ribosomal protein L37a)

Decreased expression (1):
- SRSF5 (serine and arginine rich splicing factor 5)

Gene list: AB-63-HD20_10uM
Dose=10uM, Milrinone, Phosphodiesterase III Inhibitors targeting PDE3A, PDE3B, ENPP3 (Novartis, 4197)
Link: https://pubchem.ncbi.nlm.nih.gov/compound/4197
